Organism: Homo sapiens
Source: CM4AI KOLF21J CRISPRi Gene Perturbation Atlas, Harmonizome

Up-regulated genes (433):
SEC13, PCDHA6, LOX, OXTR, YAF2, DNAH5, CACNA1G, CD48, FRS3, APLP1, OR6B1, GABRB1, PTX3, TMEM52, CRB2, TSSK6, ZNF283, ERFL, ZNF763, H1-1, CTDP1, CST6, SLCO1C1, PUS10, PRSS50,
ADCY7, CKS1B, CCDC15, LPGAT1, EFCC1, GLRA1, IL20RA, PHYHIP, EPS15L1, CRHR2, TBC1D28, CLPSL2, DCUN1D3, PCDHA12, SPART, ERVV-2, PROX1, DPEP1, MYNN, EIF4E, BOLL, AOC3, LRRTM2, OR6A2, KCNJ8,
C10orf143, RSPO3, KLF11, GPATCH11, TIMMDC1, NBDY, PAPPA2, MRPS17, FXYD2, BRD3OS, RAI1, VPS39, RAD51AP2, RTTN, ZFAT, CFAP74, CERS3, DCAF12L2, PWWP3B, REPS1, CCDC180, KIN, NPTX1, HAPLN1, MID2,
MAGEA4, LUC7L3, GGACT, TUBGCP3, H2BC1, BLOC1S1, RPS16, JPH2, NBPF10, CHRNA4, TMEM129, GRIA2, GRPR, ADTRP, CA1, MAN1B1, CX3CL1, C4orf51, GNAT2, H2BC13, CD247, CHGA, SKIC2, HCLS1, EOLA2,
SFRP5, ANKDD1B, SERF1A, CCDC92, RPL9, VPS37D, MAP6, KHNYN, TRAF3IP3, KCNJ4, HUS1, EBI3, SPTAN1, GAB3, SNCB, HUS1B, LIG4, CFB, CFAP44, CCDC159, ECRG4, SLC30A4, CCDC172, GHRHR, RPS10,
DMGDH, HPCAL4, GPRASP3, SLC5A7, ZNF835, SLA, PLEKHG4, APOLD1, GNRH1, CREG2, NPM2, SATL1, CARD14, ZNF385C, PKLR, FAAP24, PSMB5, BCL2L10, VPREB3, ZFAND2A, GPATCH3, PRADC1, OTUD1, SEMA7A, PSTPIP1,
AHSP, ZBTB4, TBL3, CILP2, CAPN6, PAN3, ARRDC4, GPR137, MDFIC2, MYH15, SLC66A1, SLC2A9, SLC16A6, RPS17, KCNJ13, EDC3, IMMP1L, ZNF25, ART4, TOM1, CYP27B1, ZC3H11A, GLRA3, LEAP2, HDAC6,
SSH3, SPHKAP, PLPPR5, CACNG4, MAN2B2, MMP28, ZNG1F, ARMCX4, SIX1, EHHADH, WDR74, SYCP3, KRT3, FMO1, OOSP3, SH2D5, FGFR3, OSMR, CPA6, ABI3, HACD4, RGS8, ONECUT2, INSC, KIAA0040,
PRKAR1A, AHSG, ADAM12, SLC7A14, SMURF1, TMEM229A, FZD4, ZNF554, CC2D2B, SYCE1L, SSR1, TRPV2, HRH4, IRGM, ALX4, SLC30A2, LOXL4, C2orf81, FMR1NB, C1orf74, TEX52, SPIN3, RBL1, EBF4, C3,
SACK1B, KCNJ3, MMRN2, DNAAF3, PDLIM3, CARMIL3, GPR83, CUEDC1, PDE12, DRP2, MMP9, NRBP2, COLEC11, NIBAN3, B3GNT4, VILL, ENO3, CCNT2, AZIN2, PPARGC1A, EFCAB12, IRAK3, CASKIN2, KCNH3, CALCA,
VOPP1, HIGD1A, UBXN10, ADPRHL1, NUP88, ITGB1BP2, DLL4, ARSL, ZSCAN22, PRXL2C, BTLA, NOX1, OIT3, WNT5B, THBS2, AGBL1, NPNT, LTBR, NUDT10, SLC4A9, IRAG2, IL17RC, ZNF703, IRF5, ARMCX6,
LDHAL6A, HAUS7, MBD6, VSTM2A, NEK1, SPMIP4, ANKRD27, CYTIP, PPM1J, ZNF442, CPZ, SLIRP, PLN, CAPN11, DEGS2, GMPPA, TEKT3, L1TD1, STAT4, GEMIN5, FSCN3, ZBBX, PCDHGA8, CD40, PCDH17,
MGARP, LCP2, RASGRP4, BST1, FNDC4, METTL22, FKBP2, FAM9C, ZFP62, VGF, PLA2G2C, IL18R1, NUFIP1, SDHD, KLK14, SPATA20, TBC1D24, EFCAB8, RUFY3, XNDC1N, L1CAM, GMPPB, CD6, C16orf96, GPSM3,
EYA4, TCTN1, ZDHHC22, FAM90A1, EMILIN2, RERGL, ALDH1A3, TSKS, CCNI2, COXFA4L2, ADH6, LCP1, ZNF491, PCSK6, PABPC1, LDLRAD1, PCDHGA1, CCL5, IFT70B, C1orf53, ERMP1, TMPRSS11E, OR2B6, TBCK, SYCP2L,
KCNE5, SCNN1B, TRAF1, CHCT1, BAIAP3, LCAT, TIGD6, CCDC178, CDK3, EHBP1, KCNB1, ZNF157, LOC728743, IKZF1, NOXO1, PLD5, TAF9, EXOC1L, HDAC10, MN1, ESYT3, GOLGA8R, RAB9A, VGLL3, MYO1B,
BTN3A3, NPIPA5, RTN3, ZBTB48, OVCH2, ACP5, ABRA, CFAP53, LGALS3, WNT9A, DCLRE1A, RSPH6A, NUTM2E, WNT7B, NLRP14, ZNF395, PCSK1, CD53, CIST1, TAC1, ERAS, NOTUM, NAP1L1, GFRA3, LMO3,
ZNF860, MPZL2, COL8A1, CHRNB4, PAPOLA, TBC1D9, ZNF79, PM20D1, LCN1, PON1, DOC2A, VTI1B, SNAI2, ZDHHC11B, PCDHB10, SCN3B, DYRK1B, ATAD3B, CHGB, STYXL2, BSND, CYP4F12, VPS28, APOBEC2, AJM1,
PRKD1, EVI2A, RUMY2, CRLF2, FBLN5, ACBD4, SLC17A6, MYL5

Silenced gene: RIOK1
